Gene set: CPC004 HCC515 24H-amg 9810-10.0
Species: Homo sapiens
Database: Enrichr library LINCS L1000 Chem Pert
Set type: genes differentially expressed after treatment with a drug or compound
Resource: https://clue.io/

Up-regulated or higher (118):
AASS, ABCA4, ABCF2, ABHD6, ACAA2, ACTL7A, ADRA2B, AKT1, APMAP, APOF, ARHGAP19, ARHGAP22, ARSD, ASS1, ATP6V0A1, BIRC2, BMAL1, BRD3OS, C2CD5, CA3, CAPN10, CCDC30, CCND2, CD55, CDC14B,
CDKN2D, CEP76, CFLAR, CLCNKB, COLGALT2, CPD, CPSF4, CRTAP, CTRB2, DDB1, DECR2, DLD, DPF2, DYSF, EI24, ENPP1, ERAL1, EYA2, FAM234B, FBLN2, FBXO11, FRS2, GADD45B, GBE1, GFPT2,
GGCX, GNL3L, GNRHR, GRK6, GRN, GTF2H3, H2BC4, HLA-DRA, HNRNPH2, IFNA2, IL12A, IL21R, INF2, INTS9, IPO9, IQGAP1, ITGA2B, ITGA4, ITGBL1, JMJD7, JPT2, KDM3A, KDR, KLHL9, LOC100508797,
LOC644450, MARS1, MOG, MPC2, MYCBP2, NCR1, NKAPD1, NPR1, NPRL3, ODAD2, ORC1, P2RY13, PAX4, PEBP1, PGAM1, PLCE1, POLR2I, POU4F2, PPP1R14B, PRNP, PRPF18, PSMF1, PSORS1C2, PTPRC, RBPMS,
REX1BD, TAF1A, TALDO1, TANC2, TBC1D1, TCP11L1, TCTN1, TGFB3, TIPARP, TMEM132A, TMEM230, TXNRD1, VIPAS39, WASHC3, YME1L1, ZNF493, ZNF768, ZWINT

Down-regulated or lower (39):
- OPLAH (5-oxoprolinase, ATP-hydrolysing)
- CASKIN2 (CASK interacting protein 2)
- BHMT2 (betaine--homocysteine S-methyltransferase 2)
- ZNF287 (zinc finger protein 287)
- EVL (Enah/Vasp-like)
- NXT1 (nuclear transport factor 2 like export factor 1)
- AAK1 (AP2 associated kinase 1)
- CPNE6 (copine 6)
- WDR83OS (WD repeat domain 83 opposite strand)
- XBP1 (X-box binding protein 1)
- ABCG1 (ATP binding cassette subfamily G member 1)
- CLN3 (CLN3 lysosomal/endosomal transmembrane protein, battenin)
- FHL2 (four and a half LIM domains 2)
- AMZ2 (archaelysin family metallopeptidase 2)
- ANKRD12 (ankyrin repeat domain 12)
- GAS2 (growth arrest specific 2)
- CDC73 (cell division cycle 73)
- SPR (sepiapterin reductase)
- ZNF91 (zinc finger protein 91)
- TMEM109 (transmembrane protein 109)
- AMT (aminomethyltransferase)
- GNRHR (gonadotropin releasing hormone receptor)
- DYNLL1 (dynein light chain LC8-type 1)
- ATXN1 (ataxin 1)
- GOLGB1 (golgin B1)
- CD81 (CD81 molecule)
- MYLK (myosin light chain kinase)
- ATP5F1C (ATP synthase F1 subunit gamma)
- ADCY2 (adenylate cyclase 2)
- BMP1 (bone morphogenetic protein 1)
- ZNF83 (zinc finger protein 83)
- CAPRIN2 (caprin family member 2)
- OGDH (oxoglutarate dehydrogenase)
- ABCC3 (ATP binding cassette subfamily C member 3)
- EP300 (EP300 lysine acetyltransferase)
- CRB1 (crumbs cell polarity complex component 1)
- ADCK2 (aarF domain containing kinase 2)
- CBLB (Cbl proto-oncogene B)
- CDK16 (cyclin dependent kinase 16)
